Organism: Mus musculus (genes given as human orthologs)
Source: ChEA3 benchmark signatures
Content: genes that go down after a single transcription factor is knocked out, knocked down or overexpressed (GEO study)

Genes (250):
ACADVL, ACTG1, ADA, ADCY7, ADGRF5, ADM, AHSP, ALAD, ALDOA, AMPD2, ANKRD11, ANP32B, ANXA2, ANXA5, APOB, APRT, ASNS, ATAD3A, ATP5F1D, BASP1, BPTF, BRD2, BRD4, CALD1, CCAR1,
CCT5, CCT7, CD9, CDK11B, CDKN1C, CDT1, CHCHD10, CHD4, CKB, COL4A1, COL4A2, COX4I1, COX6A1, CPSF3, CRELD2, CS, CTSD, CYC1, DCTN1, DIS3, DNMT1, DROSHA, DSP, DUS1L, DUSP9,
DVL1, E2F7, EDF1, EEF1G, EIF3A, EIF3C, EIF3D, EIF3F, EIF3I, EIF4EBP1, ELOB, ELOVL1, ELOVL5, ELP2, EPRS1, ERO1A, ERRFI1, ESAM, FAT1, FDX1, FHIP2B, FOS, FYRD1, GALK1, GJB3,
GJB5, GLRX5, GNL2, GPATCH4, GSN, GTF2F1, HARS1, HK2, HMBS, HMGN5, HNRNPU, HNRNPUL1, HOXC8, HSP90AB1, HSP90B1, HSPB1, HSPH1, IDH3G, IER3, IGF2BP2, IMPDH2, INTS5, IPO4, KCNK6, KDM6B,
KLHL22, KRT18, KRT19, KRT7, KRT8, LAMA1, LAMB1, LAMP1, LARP1, LARP4B, LDOC1, LGALS1, LGALS3, LYAR, MACROH2A1, MAGEB16, MALAT1, MAN2C1, MARS1, MDH2, MEG3, METTL3, MID1, MKI67, MPZL1,
MRFAP1, MT2A, MTHFD2, MYADM, MYBBP1A, NANS, NDRG1, NDUFA13, NDUFB10, NDUFS2, NDUFS7, NDUFV1, NDUFV3, NHP2, NISCH, NOCT, NOLC1, NOP56, NR1I4, NUDC, PABPC4, PABPN1, PACSIN2, PDAP1, PDCD11,
PFDN6, PFN1, PGD, PHF10, PHLDA2, PHRF1, PIEZO1, PIGQ, PITRM1, PLAC1, PLAC8, PLET1, PLIN2, POLD1, POLR2B, PPAN, PPIB, PPID, PPRC1, PROCR, PRPF6, PRRC2C, PSAP, PSMB5, PTGR1,
RALBP1, RBMS1, RPL13, RPL19, RPL21, RPL26, RPL28, RPL36, RPL36AL, RPL37A, RPLP2, RPN1, RPS10, RPS15, RPS19, RPS25, RPS4XP3, RRBP1, RRP15, S100A6, SAMM50, SAP30L, SARS1, SBDS, SBSN,
SCARB1, SCT, SDC1, SF3A2, SFMBT2, SIN3B, SLC2A1, SMARCA4, SMC1A, SMC4, SNRNP200, SNRPD2, SNX17, SPTAN1, SPTBN1, SRM, SRRM1, SRRM2, SRRT, SSB, SSRP1, TBXT, TFAP2C, TFPI, TGM2,
TINAGL1, TKT, TMBIM1, TPI1, TPM2, TPM4, TPR, TRIM25, TSR1, TUBB6, UBA52, UBC, UBXN1, UPF3A, UPP1, UROD, USP10, UTP20, VASP, VCP, WDR6, WNK1, XIST, ZC3H11A, ZC3H18

Experiment: RUNX1 KO MOUSE GSE2592 CREEDSID GENE 277 DOWN
